Organism: Mus musculus (genes given as human orthologs)
Source: Harmonizome dataset RummaGEO Gene Perturbation Signatures
Set type: gene perturbation
Association: gene-gene perturbation associations by differential expression of genes across RNA-seq samples from NCBI GEO
Measurement: gene expression by RNA-seq

Increased expression (63):
- ISY1 (ISY1 spliceosome associated protein)
- POGK (pogo transposable element derived with KRAB domain)
- KRT23 (keratin 23)
- MAP2K3 (mitogen-activated protein kinase kinase 3)
- FTL (ferritin light chain)
- ME1 (malic enzyme 1)
- POLA1 (DNA polymerase alpha 1, catalytic subunit)
- CYP8B1 (cytochrome P450 family 8 subfamily B member 1)
- EYA3 (EYA transcriptional coactivator and phosphatase 3)
- SESN3 (sestrin 3)
- HMOX1 (heme oxygenase 1)
- NEK8 (NIMA related kinase 8)
- PLEKHH2 (pleckstrin homology, MyTH4 and FERM domain containing H2)
- STAC2 (SH3 and cysteine rich domain 2)
- YPEL5 (yippee like 5)
- CTXN3 (cortexin 3)
- INF2 (inverted formin 2)
- FADS1 (fatty acid desaturase 1)
- POLN (DNA polymerase nu)
- NEO1 (neogenin 1)
- C20orf144 (chromosome 20 open reading frame 144)
- TOR3A (torsin family 3 member A)
- CDH4 (cadherin 4)
- FAM89A (family with sequence similarity 89 member A)
- PCYT1B (phosphate cytidylyltransferase 1B, choline)
- ATP5IF1 (ATP synthase inhibitory factor subunit 1)
- ADPRHL1 (ADP-ribosylhydrolase like 1)
- SEPTIN11 (septin 11)
- SLC48A1 (solute carrier family 48 member 1)
- EPB41L1 (erythrocyte membrane protein band 4.1 like 1)
- MYOD1 (myogenic differentiation 1)
- MRLN (myoregulin)
- DGCR8 (DGCR8 microprocessor complex subunit)
- PAQR6 (progestin and adipoQ receptor family member 6)
- RMND1 (required for meiotic nuclear division 1 homolog)
- CCDC178 (coiled-coil domain containing 178)
- ANKRD44 (ankyrin repeat domain 44)
- GCLM (glutamate-cysteine ligase modifier subunit)
- STON2 (stonin 2)
- HFE (homeostatic iron regulator)
- LEFTY2 (left-right determination factor 2)
- ATF5 (activating transcription factor 5)
- MEOX1 (mesenchyme homeobox 1)
- KLHL22 (kelch like family member 22)
- NME4 (NME/NM23 nucleoside diphosphate kinase 4)
- NDRG4 (NDRG family member 4)
- SHB (SH2 domain containing adaptor protein B)
- TMEM125 (transmembrane protein 125)
- GYS2 (glycogen synthase 2)
- PRKAG3 (protein kinase AMP-activated non-catalytic subunit gamma 3)
- GGT5 (gamma-glutamyltransferase 5)
- STN1 (STN1 subunit of CST complex)
- SLC5A8 (solute carrier family 5 member 8)
- PTAFR (platelet activating factor receptor)
- SUSD2 (sushi domain containing 2)
- ARHGEF2 (Rho/Rac guanine nucleotide exchange factor 2)
- REN (renin)
- RADIL (Rap associating with DIL domain)
- SLC20A1 (solute carrier family 20 member 1)
- GALNT18 (polypeptide N-acetylgalactosaminyltransferase 18)
- VSTM4 (V-set and transmembrane domain containing 4)
- LRRFIP1 (LRR binding FLII interacting protein 1)
- TMEM179 (transmembrane protein 179)

Decreased expression (42):
PLXNA4, WFDC13, NECTIN4, DDN, MLLT11, CCP110, ABHD4, KIAA1958, GRID1, DYNC1I1, CORIN, LGI2, SESN1, MAFK, FZR1, LARP4B, RBFOX3, SECISBP2L, GALNT17, RASSF3, SFRP5, UNC13B, APLP2, SLC7A5, CALD1,
TGM6, MAFG, NLRC5, SPNS2, MAP4K4, TSPAN17, PIK3C2G, MFSD2A, CHST2, NUDT21, CYYR1, RFFL, KMT5A, DYNLL2, CTNNA1, DCDC2, PHYH

Gene list: GSE207853_2_v_0_mafg_mouse
control (mafg+/ mafk+/ ) developmental stage embryonic day e16.5 lens vs double ko (mafg / mafk ) developmental stage embryonic day e16.5 lens (RummaGEO, )
Study: GSE207853
Link: https://rummageo.com/term-search?q=GSE207853
